Gene list: AE-15-KH69_0.01uM
Species: Homo sapiens
Database: Harmonizome dataset NIBR DRUG-seq U2OS MoA Box Gene Expression Profiles
Description: Dose=0.01uM, CyPPA, Small Conductance SK(Ca) 2.3 (SK3, SKCa3, hKCa3) Channel Activators targeting KCNN2, KCNN3 (Novartis, 909822)
Link: https://pubchem.ncbi.nlm.nih.gov/compound/909822
Set type: drug perturbation
Association: gene-drug perturbation associations by differential expression of gene following drug perturbation
Measurement: gene expression by RNA-seq

Increased expression (5):
NCAPD2, RPL18A, UBE2C, DMD, RPS18

Decreased expression (2):
- HLA-B (major histocompatibility complex, class I, B)
- RP9 (RP9 pre-mRNA splicing factor)
